Organism: Homo sapiens
Source: Harmonizome dataset CMAP Signatures of Differentially Expressed Genes for Small Molecules
Set type: small molecule perturbation
Association: gene-small molecule associations by differential expression of gene following small molecule perturbation
Measurement: gene expression by microarray

Increased expression (96):
- ABCC3 (ATP binding cassette subfamily C member 3)
- ACVR2B (activin A receptor type 2B)
- AKAP7 (A-kinase anchoring protein 7)
- AMDHD2 (amidohydrolase domain containing 2)
- ARHGDIA (Rho GDP dissociation inhibitor alpha)
- ARHGEF9 (Cdc42 guanine nucleotide exchange factor 9)
- ATAD5 (ATPase family AAA domain containing 5)
- B4GALT7 (beta-1,4-galactosyltransferase 7)
- BBC3 (BCL2 binding component 3)
- CA5BP1 (carbonic anhydrase 5B pseudogene 1)
- CARTPT (CART prepropeptide)
- CD40 (CD40 molecule)
- CDKN1C (cyclin dependent kinase inhibitor 1C)
- CEP250 (centrosomal protein 250)
- CLEC4E (C-type lectin domain family 4 member E)
- CYP20A1 (cytochrome P450 family 20 subfamily A member 1)
- DEPP1 (DEPP autophagy regulator 1)
- DLK2 (delta like non-canonical Notch ligand 2)
- DNMT3A (DNA methyltransferase 3 alpha)
- EDRF1 (erythroid differentiation regulatory factor 1)
- EGLN3 (egl-9 family hypoxia inducible factor 3)
- EML3 (EMAP like 3)
- EPHA1 (EPH receptor A1)
- FADS3 (fatty acid desaturase 3)
- FCMR (Fc mu receptor)
- FUT6 (fucosyltransferase 6)
- GHRHR (growth hormone releasing hormone receptor)
- GJA4 (gap junction protein alpha 4)
- GNAZ (G protein subunit alpha z)
- GRTP1 (growth hormone regulated TBC protein 1)
- GSK3A (glycogen synthase kinase 3 alpha)
- HPS1 (HPS1 biogenesis of lysosomal organelles complex 3 subunit 1)
- KAZALD1 (Kazal type serine peptidase inhibitor domain 1)
- KIR2DL5A (killer cell immunoglobulin like receptor, two Ig domains and long cytoplasmic tail 5A)
- KRT24 (keratin 24)
- KYNU (kynureninase)
- LAMA4 (laminin subunit alpha 4)
- LPCAT3 (lysophosphatidylcholine acyltransferase 3)
- LRFN3 (leucine rich repeat and fibronectin type III domain containing 3)
- LYZ (lysozyme)
- MDFI (MyoD family inhibitor)
- MEFV (MEFV innate immunity regulator, pyrin)
- METTL5 (methyltransferase 5, N6-adenosine)
- MMP14 (matrix metallopeptidase 14)
- NDE1 (nudE neurodevelopment protein 1)
- NFKBIL1 (NFKB inhibitor like 1)
- NOS1 (nitric oxide synthase 1)
- NPAS2 (neuronal PAS domain protein 2)
- PAFAH2 (platelet activating factor acetylhydrolase 2)
- PBXIP1 (PBX homeobox interacting protein 1)
- PDIA2 (protein disulfide isomerase family A member 2)
- PER3 (period circadian regulator 3)
- PLCB3 (phospholipase C beta 3)
- PLCH1 (phospholipase C eta 1)
- PLEKHF1 (pleckstrin homology and FYVE domain containing 1)
- PLEKHO1 (pleckstrin homology domain containing O1)
- PMS2P3 (PMS1 homolog 2, mismatch repair system component pseudogene 3)
- PPP1R7 (protein phosphatase 1 regulatory subunit 7)
- PTAFR (platelet activating factor receptor)
- PTPN18 (protein tyrosine phosphatase non-receptor type 18)
- RAB11FIP3 (RAB11 family interacting protein 3)
- RGS4 (regulator of G protein signaling 4)
- RHOBTB2 (Rho related BTB domain containing 2)
- RPLP2 (ribosomal protein lateral stalk subunit P2)
- RTEL1 (regulator of telomere elongation helicase 1)
- SFTPB (surfactant protein B)
- SHMT1 (serine hydroxymethyltransferase 1)
- SIX1 (SIX homeobox 1)
- SLC12A4 (solute carrier family 12 member 4)
- SLC4A3 (solute carrier family 4 member 3)
- SLN (sarcolipin)
- SMARCA2 (SWI/SNF related BAF chromatin remodeling complex subunit ATPase 2)
- SMG5 (SMG5 nonsense mediated mRNA decay factor)
- SOD3 (superoxide dismutase 3)
- SPTB (spectrin beta, erythrocytic)
- SPTBN1 (spectrin beta, non-erythrocytic 1)
- SSX1 (SSX family member 1)
- SUPT20H (SPT20 homolog, SAGA complex component)
- SYNGR4 (synaptogyrin 4)
- TADA2A (transcriptional adaptor 2A)
- TBL2 (transducin beta like 2)
- TJAP1 (tight junction associated protein 1)
- TLE2 (TLE family member 2, transcriptional corepressor)
- TMEM209 (transmembrane protein 209)
- TNFSF9 (TNF superfamily member 9)
- TP53I11 (tumor protein p53 inducible protein 11)
- TRABD (TraB domain containing)
- TRIM25 (tripartite motif containing 25)
- TRPM4 (transient receptor potential cation channel subfamily M member 4)
- USB1 (U6 snRNA biogenesis phosphodiesterase 1)
- WIPI2 (WD repeat domain, phosphoinositide interacting 2)
- ZBTB6 (zinc finger and BTB domain containing 6)
- ZNF197 (zinc finger protein 197)
- ZNF606 (zinc finger protein 606)
- ZNF74 (zinc finger protein 74)
- ZNF862 (zinc finger protein 862)

Decreased expression (98):
ABHD8, ACAD10, ACBD4, AEN, ALPK1, ANKEF1, APLP1, ARRB2, ARSJ, ASB7, BAG4, BCL9, BCOR, BRIP1, BRIX1, CCP110, CDC37L1, CHML, CLCN5, CNTNAP3B, CTSF, DCAF13, DEPTOR, DLEU2, DMTN,
EML4, EYA4, FBXL6, FBXL7, FUZ, GID4, GLS2, GRAMD1C, HDAC5, HSPA4L, IKZF5, IREB2, KDM5C, KYAT1, LPAR3, LRCH3, LYPD1, MAFG, MAGEA6, MAGEH1, MAP6D1, METTL8, MFSD6, MRPL44, MUM1,
MYLIP, NDUFS1, NOL12, NOTCH1, NRSN2, NYNRIN, OSMR, PARP3, PCYT2, PEX26, PGCKA1, PGM1, PIK3C2B, PLCG2, PPDPF, PRR14L, PSKH1, PTGFR, RARS1, RBBP5, SCYL2, SEC61A2, SLC19A2, SLC38A12, SLC9A1,
SNPH, SPATA7, SPEG, SPIDR, ST6GALNAC2, SUPT5H, SYTL2, TGS1, TINAGL1, TMEM177, TRAIP, TSPAN8, VCPIP1, ZHX2, ZMYM3, ZNF177, ZNF230, ZNF253, ZNF37BP, ZNF574, ZNF623, ZNF667, ZSCAN5A

Gene list: clozapine-1229
